Cell-essential genes in CT26
Mus musculus, BioGRID ORCS

Cells: CT26 (Colonic Cancer Cell Line)
Setup: Timecourse, 11 Days
Phenotype: cell proliferation
Library: mTKO (mouseTKO) (CRISPRn, knockout, Cas9)
Format: Pool, negative selection
Genes scored: 19466
Analysis: BAGEL
Hit criterion: Score.1 (Bayes Factor) > 5.0
Study: Lawson KA (2020), PMID 32968282

Hits (1989):
Wdr73, Tubb5, Cenatac, Rac1, Chek1, Nedd8, Dhdds, Wdr33, Hars1, Txnl4a, Pcna, Dbr1, Ppan, Tubg1, Oip5, Polr3h, Bub1b, Cse1l, Sod1, Cad, Topbp1, Vcp, Utp23, Rad9a, Uba1,
Gpn3, Hspa9, Thg1l, Pcid2, Ddx10, Arf4, Rangap1, Bcs1l, Zfp407, Pyroxd1, Polr2h, Etf1, Eif5, Birc5, Brf1, Ruvbl2, Krr1, Gtpbp4, Fasn, Dync1h1, Mcm7, Smu1, Atp6v0c, Dars2, Slc7a6,
Pafah1b1, Dnajc9, Dkc1, Banf1, Rps14, Rps3, Hmgcs1, Napa, Cct4, Abce1, Mre11a, Nol9, Aars1, Yars2, Ints11, Gfpt1, Urb1, Prelid1, Paics, Eif6, Atad3a, Polr2l, U2af1, Rngtt, Snrpg,
Ppcs, Ppat, Polr3c, Sf1, Txnl4b, Cct8, Pold3, Wdr18, Dohh, Rack1, Toe1, Scap, Top3a, Snapc5, Isg20l2, Cct3, Top2a, Psma2, Prc1, Sf3a2, Ncbp1, Eif3i, Preb, Actl6a, Spc24,
Actr10, Nup160, Eef1a1, Dtymk, Heatr1, Ggps1, Atp6v1b2, Polr2c, Pfn1, Exosc7, Exosc5, Oxsr1, Eif2s3x, Rfc5, Rbm22, Yars1, Ccnk, Gtf2h2, Psma4, Rcl1, Pwp2, Alg2, Utp4, Ddx54, Aldoa,
Cenpn, Psmb6, Bub3, Nol11, Mad2l1, Ercc2, Ssu72, Ube2i, Polr1d, Imp3, Ftsj3, Fbl, Tbca, Haus1, Ubtf, Cinp, Rpsa, Cfap298, Supt16, Ruvbl1, Xrn2, Iscu, Rfc3, Umps, Acly,
Ears2, Atp2a2, Lrr1, Hdac3, Cdc73, Prpf8, Prpf38a, Psma5, Ndor1, Nop58, Ufd1, Dctn5, Sod2, Psma6, Tsen54, Atp6v1a, Ddx55, Dolk, Sys1, Zbtb8os, Ciao2b, Hyou1, Rpl4, Tcp1, Exosc2,
Supv3l1, Cpsf2, Adsl, Slc38a2, Exosc4, Ubl5, Polr2i, Rpia, Cct7, Tma16, Utp15, Chaf1b, Mvd, Smc1a, Ddx49, Rae1, Erh, Ppil4, Gmps, Aqr, Lsm2, Wdr82, Ncbp2, Dhx15, Nubp1,
Ncapd2, Prim2, Arl2, Dcaf13, Clp1, Gtf2b, Rpain, Nol10, Psmb4, Ddx18, Naa15, Pnpt1, Emg1, Skic8, Polr3a, Ndrg3, Prpf38b, Hnrnpl, Haus5, Polr3b, Tsr1, Srsf1, Numa1, Kras, Psma7,
Isy1, Eif2b2, Phf5a, Cct5, Tamm41, Naa20, Atp1a1, Snapc4, Mepce, Eif3g, Gpn1, Psmg4, Wdr5, Lsm7, Snrpd2, Pggt1b, Gmppb, Mybbp1a, Cfap20, Cdk7, Pgk1, Hspd1, Chordc1, Armc7, Eif2s1,
Rpp38, Rpl8, Ddx20, Pelp1, Anapc11, Snapc3, Alg1, Eif3f, Tsr2, Gcn1, Prpf19, Psmb7, Nup85, Psmc1, Ran, Cdc16, Cenpm, Kdsr, Tut1, Fcf1, Ddx59, Cct2, Gins3, Ppcdc, Phb2,
Psmc5, Dut, Cdk9, Mars1, Ctps1, Prelid3b, Rbx1, Iars1, Mvk, Sacm1l, Copb2, Rpl11, Mcm6, Psma3, Naa25, Dhx9, Rps5, Rabggtb, Yju2, Nae1, Dnajc17, Atic, Pole2, Rps16, Gtf2h3,
Wdr12, Nudt21, Eif2b3, Hnrnpu, Sf3a3, Rpp21, Nrf1, Cenpa, Rpl10, Prim1, Sfi1, Ppp1cb, Rpl13, Bud31, Ss18l2, Gtf2a2, Atp6v1e1, Rbm25, Psmb1, Keap1, Rcc1, Arcn1, Kat8, Rfk, Pgd,
Rpa1, Hinfp, Ybey, Psmb5, Slc3a2, Nup43, Rpe, Psmc3, Nle1, Eef2, Nat10, Prmt5, Fen1, Ints3, Sars1, Pgm3, Ogdh, Pop4, Aasdhppt, Dis3, Ykt6, Cdc123, Cebpz, Qars1, Mthfd1,
Rps7, Dtl, Terf2, Copg1, Rpl13a, Tomm40, Eif3m, Thoc3, Wdr1, Psmb2, Nip7, Eif5a, Ints1, Acaca, Dctn6, Pak1ip1, Slc25a1, Gnb1l, Ipo11, Gnl3, Mettl16, Cdk1, Cenpw, Ciao1, Mrps11,
Spc25, Tango6, Rps11, Tsg101, Racgap1, Cul3, Srbd1, Uhrf1, Atp6v1g1, Rpl19, Dhx33, Sf3b5, Gemin4, Snrnp200, Rsl24d1, Orc5, Kars1, Cops4, Mrps21, Rpl14, Oxsm, Cnot3, Tbcd, Ddx1, Ints2,
Cpsf1, Rnmt, Tbl3, Dcaf1, Rps21, Psmd6, Ttk, Sdad1, Sptlc1, Snrnp25, Copb1, Slc7a5, Dhfr, Rps19, Cops3, Qrsl1, Rps2, Arpc4, Cdipt, Ddx56, Gspt1, Cox20, Nup214, Rpl10a, Tbcb,
Hcfc1, Cstf1, Ddx47, Mrpl4, Ddb1, Noc3l, Arfrp1, Dhodh, Rfc2, Trmt112, Dpagt1, Rpl23, Copz1, Dnaaf10, Actr2, Ecd, Spcs3, Strip1, Ppil2, Mtor, Xab2, Luc7l3, Mrps14, Polr1c, Efl1,
Ube2m, Gart, Txn1, Exosc9, Psmc6, Hsd17b10, Adar, Kdm8, Med14, Med20, Brat1, Orc1, Urod, Snrpe, Cope, Pold2, Slc2a1, Letm1, Ints14, Lonp1, Rpn1, Nelfb, Mrpl45, Smc3, Ppwd1,
Myh9, Mak16, Osgep, Sec13, Uso1, Naca, Smc4, Psma1, Eif4e, Gins4, Ahctf1, Trmt61a, Mrps24, Mis18a, Lage3, Vps13d, Rbbp6, Wdr74, Eif3c, Ngdn, Dars1, Ndufab1, Atp5f1a, Sec22b, Bms1,
Nuf2, Gtf3c5, Drap1, Cdc45, Taf1c, Fbxo5, Trappc4, Mrpl20, Strap, Mms22l, Wdr3, Polr2f, Dnaaf5, Sbds, Rpf2, Dsn1, Mrps15, Anapc1, Ipo13, Actr6, Copa, Pmpcb, Utp6, Cpsf3, Rpl18a,
Ahcy, Gapdh, Gins2, Mrpl12, Usp39, Mcm2, Ppa1, Ints13, Pes1, Xpo1, Mis12, Polr1b, Rpl28, Eftud2, Ppp4c, Trappc5, Yrdc, Bccip, Med11, Eif3b, Sec61a1, Brix1, Clns1a, Psmd11, Eif4a3,
Srrm1, Prpf4, Tonsl, Polr1a, Ctdp1, Supt5, Gatb, Polr2g, Snrpb, Tubgcp4, Tbp, Ctr9, Prpf6, Prune1, Nars2, Thoc2, Magoh, Psmd13, Polr1g, Mis18bp1, Tfrc, Prmt1, Mms19, Pars2, H2az1,
Nploc4, Sap30bp, Idh3a, Uba3, Nsl1, Tada1, Nus1, Vmp1, Uba2, Ect2, Ttc1, Ints4, Hemk2, Polr2e, Snrpd1, Mrpl39, Arhgef7, Rad1, Ccnb1, Wdr36, Mcm5, Rtf2, Eif2ak4, Dynlrb1, Ercc3,
Sptlc2, Pmf1, Cdc26, Orc4, Timeless, Ddx3x, Vps25, Kdelr2, Mrps2, Smc2, Upf2, Iars2, Impdh2, Farsa, Coasy, Taf6l, Wdr75, Kif23, Trmt6, Ssrp1, Sf3b3, Psmd4, Trappc1, Pola2, Nup205,
Hscb, Sf3b6, Ythdc1, Med6, Mrpl17, Ndc80, Utp18, Tufm, Aurkb, Nol6, Seh1l, Kri1, Cox6c, Nifk, Gemin6, Wdr43, Mcph1, Actb, Atp6v0b, Smg5, Rpl7l1, Polr2d, Rpp30, Heatr3, Hus1,
Sf3b4, Supt6, Tardbp, Phb1, Elac2, Gpn2, Plk1, Zfp207, Hars2, Dgcr8, Exosc8, Psmd1, Nubp2, Rps20, Dmap1, Hjurp, Psmd7, Psmg3, Pmvk, Eif2b4, Mrpl41, Shq1, Ppp1r12a, Sae1, Ddx19a,
Cenpp, Rrp36, Flad1, Grwd1, Abt1, Lsm10, Sepsecs, Slc31a1, Aars2, Nhlrc2, Gars1, Gps1, Crnkl1, Pus7, Rpl35a, Mrpl37, Timm44, Mcm4, Eif4a1, Kpnb1, Mettl14, Ankle2, Dnajc2, Get3, Zpr1,
Cyc1, Cdin1, Nrbp1, Nsf, Mrpl57, Ttc27, Ptcd3, Rpl27, Cdc5l, Itgav, Psmc4, Trpm7, Rbm39, Eif2b5, Pdcd11, Mtg2, Rnasek, Rpl7a, Flvcr1, Hspa5, Tti2, Atp2b1, Dad1, Romo1, Mrps30,
Rad21, Cenpo, Psmd8, Tinf2, Exosc3, Dnm1l, Pdhb, Trmt10c, Srp14, Mrpl47, Cars2, Gnl2, Fxn, Inpp5k, Rbmx2, Sart3, Psmd12, Tsen2, Nup93, Kif11, Rtcb, Mrps5, Yae1d1, Kif18b, Las1l,
Gtf2h1, Kansl1, Rps13, Trappc11, Pnkp, Mrpl24, Snrnp70, Polr2j, Upf1, Cdc37, Tomm70a, Zbtb35, Taf2, Cdc27, Mastl, Rnf20, Eif1ad, Atr, Uqcrc2, C1d, Mtrex, Actr3, Rab7, Nfs1, Tbce,
Skp1, Psmd3, Trnt1, Hypk, Eif3d, LTO1, Med8, Eif3h, Haus7, Tpi1, Cox4i1, Ttf1, Mcm3, Uxt, Stx5a, Snrpd3, Trmt5, Thoc5, Cops6, Tars1, Dimt1, Mrpl43, Lsm11, Farsb, Magohb,
Arl1, Fdx2, Clasrp, Ttc4, Bysl, Fars2, Rpl24, Tubgcp2, Knl1, Triap1, Srp9, Btaf1, Scfd1, Lsm3, Thoc1, Sympk, Aco2, Rrp7a, Kin, Dhps, Noc2l, Atp5f1d, Tln1, Rrn3, Mrps25,
Rps12, Zmat5, Igbp1, Lin52, Mars2, Nhp2, Pdcd7, Thap12, Dlst, Vrk1, Cenpl, Utp11, Fntb, Haus4, Tefm, Aurka, Ddx24, Dr1, Tex10, Slc52a2, Ints9, Polg2, Timm50, Tfb1m, Rpap2,
Csnk2b, Adat2, Timm17a, Eif2b1, Ppie, Mphosph6, Lsg1, Cenpi, Gins1, Rsl1d1, Ints8, Taf13, Isca2, Top1, Ccnh, Pabpn1, Wars2, Rps9, Phax, Mrpl15, Ppp1r10, Rpl22l1, Fh1, Samm50, Afg2a,
Sf3a1, Alg14, Rpl27a, Mphosph10, Get1, Tprkb, Pgs1, Slc35b1, Hnrnpk, Mrps26, Sde2, Snrnp40, Rcc1l, Dnm2, Paf1, Mrpl38, Ppp2ca, Tpk1, Psmd14, Lars1, Pold1, Crls1, Snrpa1, Bub1, Ddx51,
Dna2, Polr1h, Mrpl35, U2af2, Dolpp1, Ckap5, Rad17, Ints5, Aamp, Anapc4, Dctn4, Atp1b3, Uqcrq, Exosc10, Virma, Ctcf, Pam16, Hsd17b12, Aurkaip1, Wdr77, Mdm2, Atp6v0d1, Mrpl3, Rbm48, Rad51,
Nop14, Prkra, Setd1a, Ddx21, Mbtps1, Mrpl55, Arpc2, Dph6, Rab35, Mcat, Vars2, Cops5, Alg11, Mtch2, Armc5, Mrps18b, Polr3k, Tsen15, Pno1, Atp5f1b, Imp4, Mrpl23, Pmpca, Ldha, Rnf40,
Rft1, Atp5f1c, Snw1, Rpl12, Nmd3, Rps25, Ndufb11, Pgam1, Bud23, Rrp12, Ddx11, Ppp1r8, Lsm4, Ppp1ca, Mrpl11, Mrps12, Slc25a19, Cpsf4, Mtpap, Snupn, Wdr55, Tmem258, Rtf1, Taf5, Txnrd1,
Pfdn2, Rpn2, Sdhb, Grpel1, Rrm1, Nop9, Wars1, Mrpl44, Wdr7, Med4, Fau, Nars1, Uqcr10, Sco1, Slc25a3, Ddx41, Dhx16, Ticrr, Ints7, Pfas, Spring1, Ndufb9, Cdc23, Utp3, Psmb3,
Pwp1, Mtif2, Adat3, Rpl23a, Bard1, Uri1, Rpp40, Eapp, Srcap, Haus2, Ndufs1, Rfc4, Plrg1, Sephs2, Ndufa2, Trir, Ndc1, Psmc2, Arih1, Capzb, Eral1, Slc25a26, Cstf3, Sdhc, Chmp4b,
Zwint, Ap2m1, Smg7, Zcchc9, Trmu, Sf3b2, Polr1e, Snap23, Cpsf6, Cog5, Rps28, Taf1b, Cdc40, Chmp6, Dhx35, Mrps6, Lsm5, Mrps7, Taf11, Uqcrfs1, Nucleolin, Orc6, Idi1, Mecr, Cul2,
Rpusd4, Nudcd3, Wdr46, Ercc6l, Rps29, Fnta, Cog1, Nxf1, Osbp, Mrpl40, Mrpl13, Srsf7, Vps29, Incenp, Rps15a, Terf1, Ube2n, Npat, Snapc1, Atp6v1f, Myc, Pik3r4, Rabggta, Cdan1, Naa50,
Sem1, Dnaja3, Mettl3, Pelo, Pdrg1, Znhit6, Nelfcd, Dap3, Med22, Mrpl49, Mrpl48, Kat5, Txndc17, Mrpl27, Dnlz, Pkm, Taf6, Cmtr1, Spdl1, Rrp1, Dph5, Mtg1, Cdk12, Ndufa13, Nop2,
Fpgs, Psmg2, Pcyt1a, Cox6b1, Pop7, Ska2, Snapc2, Lars2, Rad50, Brf2, Rps4x, Polr3e, Mrps16, Tyms, Ddost, Usp7, Cars1, Gfm1, Supt4a, Ddx27, Rpa3, Tnpo1, Uqcrb, Hsp90b1, Wee1,
Ice1, Exoc4, Mipep, Med31, Csnk1a1, Ebna1bp2, Ncapg, Haus6, Snrnp27, Nelfa, Ccna2, Coa7, Dhx37, Cog3, Eif3e, Mcmbp, Nup107, Mrpl52, Mrps27, Nup62, Rpl38, Slc7a1, Hspa14, Smarca5, Mdn1,
Cept1, Mrpl18, Eef1e1, Rpl17, Uqcc1, Iba57, Gosr2, Espl1, Eef1g, Cdc6, Fdxr, Polr1f, Gtf2f2, Pigs, Ddx5, Gpx4, Nampt, Nop53, Taf1a, Mrpl42, Ndufs2, Ptcd1, Nom1, Cog7, Mcrs1,
Sdhd, Gtf3c4, Rbm19, Tmem41b, Snip1, Mob4, Wbp11, Rbbp5, Mfn2, Sptssa, Smc6, Rpap1, Sec63, Cltc, Naf1, Cox5a, Gpkow, Prorp, Rpl37a, Med27, Mrm2, Exoc3, Timm29, Snf8, Tmx2,
Rnpc3, Ankrd49, Rpl31, Cdc42, Vars1, Rbm14, Tnpo3, Slu7, Ccdc174, Srp72, Wnk1, Mrps35, Mrpl46, Nfyc, Mocs3, Vma22, Rrs1, Itgb5, Cox19, Puf60, Traip, Rptor, Cog6, Ddx28, Suco,
Trappc8, Sbno1, Taf12, Wrap53, Nvl, Mrps18a, Dnajc11, Riok1, Fermt2, Rpl7, Coq4, Pabpc1, Smndc1, Bora, Rrp15, Rpl30, Thap11, Ltv1, Cenph, Gtf3c1, Dmac2, Ncaph2, Mapk7, Ska1, Hccs,
Mrps9, Haus3, Spcs2, Pole, Rpf1, Gtf3c3, Zc3h8, Cenpe, Ndufaf3, Hspa8, Ddx52, Map3k2, Rtraf, Spout1, Cactin, Dync1i2, Dhx38, Kansl3, Eaf1, Polr3d, Polr3f, Mat2a, Znhit2, Ndufs8, Elp4,
Ska3, Bcas2, Kansl2, Trub2, Cops2, Rbbp4, Nsun4, Polrmt, Mrpl53, Anapc2, Cenpc1, Bop1, Chmp7, Ppp1r11, Ssbp1, Med26, Ddx31, Nob1, Uqcrc1, Vhl, Med21, Timm22, Med17, Tcof1, Ccdc86,
Rars1, Guk1, Mrpl28, Ndufs5, Med12, Gnl3l, Rrp9, Yeats4, Esf1, Nutf2, Parn, Gps2, Polr2b, Mrpl51, Elp2, Lyrm4, Wdr83, Rbmxl1, Gtf2e1, Mrps34, Arpc3, Rps8, Mrps22, Rpl35, Ctnnbl1,
Cox16, Fsaf1, Rrm2, Suds3, Tars2, Rpa2, Pop1, Abcb7, Pet100, Pprc1, Taf1d, Med18, Dhx8, Elp6, Ugp2, Med10, Ppp1r7, Ndufs3, Atp6ap1, Gtf2e2, Sf3b1, Dnttip2, Tomm22, Rint1, Cox15,
Mrps18c, Cenpu, Rab6a, Pstk, Eefsec, Coq6, Gbf1, Atl2, Wdr25, Glrx5, Cenpt, Elp5, Leo1, Telo2, Tsfm, Gpi1, Snrnp48, Sdha, Pcf11, Ecsit, Actr8, Lsm8, Nup88, Tfdp1, Slc4a7,
Pfdn6, Srp68, Ap2s1, Acad9, Yipf5, Nedd1, Sp140l2, Atp5po, Nup153, Polg, Isca1, Urb2, Ess2, Donson, Slc35a1, Uspl1, Mrpl19, Taf10, Nop10, Esco2, Gtf2f1, Trappc3, Eif2s2, Mrpl34, Tti1,
Ik, Ogt, Mtr, Mrpl50, Utp20, Slc25a51, Rpp14, Ndufa1, Mrpl21, Snrpc, Supt3, Cenpk, Sars2, Max, Prkrip1, Clcc1, Snrpa, Foxred1, Shoc2, Mrpl2, Rps26, Ipo9, Atp5pf, Atp5f1e, Mrpl16,
Nudc, Cwc15, Btf3, Gosr1, Taf3, Gtf3a, Pnn, Mims1, Rpl34, Elob, Srfbp1, Zfp830, Dld, Dph2, Chmp2a, Skic2, Rars2, Psmd2, Rplp1, Timm23, Rps17, Ciao3, Ndufc1, Nop56, Mrpl10,
Lemd2, Urm1, Aatf, Derl2, Nkap, Atf4, Cmas, Cirsr, Zzz3, Metap2, Ipo7, Snrnp35, Mnat1, Ppil1, Rfc1, Pi4kb, Anapc5, Cdca8, Ndufaf6, Rpl37, Rpl26, Htatsf1, Mrto4, Ddx39b, Nsa2,
Igf1r, Recql4, Oxa1l, Mcm10, Dnajc8, Tubgcp3, Surf6, Cul1, Fam50a, Ncaph, Ndufaf1, Fam32a, Mrpl36, Med24, Pgls, Stip1, Ptbp1, Rpl32, Rbm17, Usp5, Rplp0, Ptpa, Cap1, Tkt, Atpaf2,
Cmpk1, Nr1h2, Rtel1, Dbf4, 43715, Lias, Pigu, Cds2, Gale, Ndufs7, Eprs1, Mettl1, Med23, Gpaa1, Ints15, Atp6v1c1, Bap1, Ppa2, Atp5me, Lipt1, Gemin7, Usp36, Ndufb10, Ndufv1, Foxm1,
Mapk1, Ndufa5, Sprtn, Tsen34, Sdhaf2, Ncapg2, Snrpf, Dctn2, Lamtor2, Ccs, Eny2, Gtf2a1, Ccdc12, Rpl6, Sap18, Ndufa6, Mrps33, Stil, Ndufa10, Yy1, G6pdx, Cox11, Atp5pb, Lipt2, Tbc1d10b,
Clptm1, Nolc1, Rps27a, Txnrd2, Hgs, Thoc7, Vma12, Rps15, Sub1, Nckap1, Alyref, Tfam, Noc4l, Ndufb4, Cnot10, Nol7, Gtf3c2, Kif20a, Ndufb5, Mrpl30, Zbtb11, Brca1, Bola3, Eif5b, Hnrnpc,
Hsp90ab1, Fastkd5, Nop16, Larp4, Srsf2, Glrx3, Parg, Srsf10, Tgif1, Mettl17, Mtrf1l, Mrpl22, Sp1, Ubc, Mcm3ap, Ncapd3, Banp, Ell, Sfpq, Cox10, Dcps, Fip1l1, Mrpl54, Trappc13, Mrpl32,
Chd4, Mrpl33, Cs, Chp1, Mesd, Ola1, Dmac1, Bnip1, Coa3, Smc5, Atp5mf, Gml, Gemin8, Nfyb, Phf23, Cand1, Rpl5, Eif3a, Raf1, Zmat2, Brd8, Nufip1, Nup155, Tgs1, Nsfl1c,
Dctn3, Azin1, Zwilch, Gar1, Kmt5a, Ints10, Rps10, Pomp, Anapc10, Slc7a6os, Immt, Gfm2, Mdh2, Cnot1, Srsf3, Slc1a5, Nol12, Elp1, Hmgcr, Hlcs, Ints6, Zcchc7, Atrip, Mroh2a, Mcts1,
Rbm28, Nsmce1, Gabpa, Ccnq, Rnf4, Adss2, Sbpl, Uqcc2, Chchd1, Cdk4, Nudcd1, Ctu2, Exosc1, Vdac1, Smarcb1, Ndufaf5, Tpr, Rpl18, Zfc3h1, Rtn4ip1, Pdss1, Tra2b, Tbcc, Nup54, Ugt1a1,
Rps19bp1, Dnttip1, Yeats2, Pdss2, Znhit1, Cnot11, Ndufb8, Osbpl11, Nadk, Eif4g2, Supt7l, Hnrnph1, Mogs, Opa1, Srpra, Zcchc8, Cdca5, Mtx1, Dux, Fam98b, Mrpl9, Ranbp1, Yju2b, Ndufaf7, Timm10,
Snu13, Rps27, Lin54, Pdha1, Cdc20, Wtap, Pisd, Prpf40a, Cycs, Sugt1, Smg6, Zc3hc1, Coq2, Mad2l2, Stt3a, Ndufa11, Ppih, Calr, Tfip11, Pop5, Nelfe, Gpatch1, Vps35, Vps72, Duxf3,
H2bc18, Zfp622, Atp6ap2, Nsmce3, Serbp1, Tapt1, Prpf31, Aaas, Gemin2, Rraga, Sfswap, Txn2, Sp140, Rpp25l, Brap, Lamtor1, Timmdc1, U2surp, Commd2, Spopfm3, Wac, BC005624, Alg6, Bdp1, Ndufb6,
Pkmyt1, Gatc, Gmnn, Unc45a, Tipin, Srrt, Dhx36, Alg5, Pot1a, Ier3ip1, Hnrnpf, Ndufaf4, Reep5, Ccnf, Dppa5a, Kif4, Cdt1, Haus8, Tpt1, Nsmce4a, Psmg1, Prdm10, Eloc, Ranbp2, Ppp1r15b,
Rps18, Tarbp2, Rbm7, Mrps10, Pak2, Naa30, Coa5, Ndufb2, Ric8a, Cers2, Elavl1, Twnk, Ep400, Pigk, Kntc1, Cherp, Palb2, Usp16, Mrps28, Rere, Srp19, Ino80, Rragc, Rad51d, Srrd,
Tada2a, Cyfip1, Pik3c3, Anapc13, Rad51c, Ndufv2, Coq8b, Pi4ka, Nubpl, Coa6, Golt1b, Timm9, Polr2a, Rpl36a, Zbtb17, Gclc, Cdc7, Pinx1, Gtf2h4, Eif1, Sp140l1, Rps24, Vkorc1l1, Rbm33, Atp6v1d,
Lin9, Eif1a, Mterf4, Cox18, Noa1, Ddx23, Pola1, Ppp2r2a, Ddx42, Arglu1, Znhit3, Cfdp1, Hbs1l, Snrpb2, Caml, Ilk, Mrpl14, Ndufaf8, Mtbp, Emc3, Nkapd1, Dhx30, Psenen, Cwc25, Rev3l,
Prpf18, Rpl3, Timm13, Mpdu1, Ndufc2, Inip, Rpl36al, Acd, Usp18, Ino80c, Smn1, Ptar1, Nasp, Ccdc137, Srpk1, Rdh11, Nup133, Zfp787, Bod1l, Alg8, Micos10, Cog4, Fignl1, Srm, Tent4b,
Vezt, Huwe1, Polr2m, Emc4, Pcif1, Zc3h3, Ing3, Orc3, Gfer, Usp8, Gtf3c6, Gm9887, Vmn1r19, Hacd1, Nbn, Rpl29, Ndufb7, Tasor, Or5bb10, Dnaja2, Slc39a10, Sbp, Nipbl, Rbm15, Gm6408,
Prpf3, Hilpda, Fnbp4, Ube2d3, Ak6, Sox11, Ssb, Kdm5a, Ppp1r35, Ppp4r2, Tiprl, Ccnd1, Atp5pd, Eif3j1, Ppp1r2, Ehmt1, Pcyt2, Ndufb3, Chlsn, Ccnl1, Exoc2, Mybl2, Ccdc93, Emc8, Rnaseh1,
Sltm, Ost4, Gle1, Ganab, Leng1, Derl1, Nyap1, Chchd5, Abcf1, Uba5, Ino80b, Fbxl18, Gnpnat1, Nadk2, H4c14, Xrn1, Dph3, Ipo5, Syvn1, Junb, Akirin2, Gm20939, Zfx, 1600014C10Rik, Chd8,
Mrps23, Klf5, Zfp998, Hlf, Tcerg1, Rnf14, Sec16a, Senp8, C1qbp, Xrcc2, Cript, Tmem167, Slc6a7, Tmem201, Ppp2r1a, Tuba1a, Ube2g2, Dpm2, Sart1, Nbr1, Rhoh, Gadd45gip1, Phip, Hacd2, Dusp12,
Ccnt1, Nup188, Sec62, Tiparp, Mtmr2, Slc30a9, Fkbpl, Mgat1, Ufl1, Pdcl, Naa10, Hint1, Tarm1, Snap25
